Organism: Homo sapiens
Source: Harmonizome dataset Tahoe Therapeutics Tahoe 100M Perturbation Atlas
Set type: drug perturbation
Association: gene-drug perturbation associations by differential expression of gene following drug perturbation
Measurement: gene expression by RNA-seq

Increased expression (100):
- CADM2 (cell adhesion molecule 2)
- ERBB4 (erb-b2 receptor tyrosine kinase 4)
- PARD3B (par-3 family cell polarity regulator beta)
- PCLO (piccolo presynaptic cytomatrix protein)
- UACA (uveal autoantigen with coiled-coil domains and ankyrin repeats)
- NFKBIA (NFKB inhibitor alpha)
- DST (dystonin)
- SEMA3A (semaphorin 3A)
- PEG10 (paternally expressed 10)
- METAP2 (methionyl aminopeptidase 2)
- STAG2 (STAG2 cohesin complex component)
- MED13L (mediator complex subunit 13L)
- NTM (neurotrimin)
- ROBO2 (roundabout guidance receptor 2)
- PGAP1 (post-GPI attachment to proteins inositol deacylase 1)
- CFL2 (cofilin 2)
- EEF1A1 (eukaryotic translation elongation factor 1 alpha 1)
- EIF4G2 (eukaryotic translation initiation factor 4 gamma 2)
- ADAM9 (ADAM metallopeptidase domain 9)
- NCAM2 (neural cell adhesion molecule 2)
- IGF2 (insulin like growth factor 2)
- VAPA (VAMP associated protein A)
- HNRNPA2B1 (heterogeneous nuclear ribonucleoprotein A2/B1)
- MBIP (MAP3K12 binding inhibitory protein 1)
- CTNNA3 (catenin alpha 3)
- CDH6 (cadherin 6)
- TCF12 (transcription factor 12)
- PRKDC (protein kinase, DNA-activated, catalytic subunit)
- DENND4A (DENN domain containing 4A)
- SERBP1 (SERPINE1 mRNA binding protein 1)
- CCN2 (cellular communication network factor 2)
- MAP3K2 (mitogen-activated protein kinase kinase kinase 2)
- HNRNPA1 (heterogeneous nuclear ribonucleoprotein A1)
- DOCK5 (dedicator of cytokinesis 5)
- TSC22D2 (TSC22 domain family member 2)
- GIGYF2 (GRB10 interacting GYF protein 2)
- NPM1 (nucleophosmin 1)
- MEF2C (myocyte enhancer factor 2C)
- CHCHD3 (coiled-coil-helix-coiled-coil-helix domain containing 3)
- KMT2E (lysine methyltransferase 2E (inactive))
- SEMA3D (semaphorin 3D)
- PCM1 (pericentriolar material 1)
- TMSB4X (thymosin beta 4 X-linked)
- SVIL (supervillin)
- TCF20 (transcription factor 20)
- XPO1 (exportin 1)
- BIRC3 (baculoviral IAP repeat containing 3)
- CDC42 (cell division cycle 42)
- SUB1 (SUB1 regulator of transcription)
- PSMD14 (proteasome 26S subunit, non-ATPase 14)
- MAGT1 (magnesium transporter 1)
- CNTN6 (contactin 6)
- SMURF2 (SMAD specific E3 ubiquitin protein ligase 2)
- LAMC1 (laminin subunit gamma 1)
- MAML2 (mastermind like transcriptional coactivator 2)
- SPTBN1 (spectrin beta, non-erythrocytic 1)
- NALF1 (NALCN channel auxiliary factor 1)
- RERE (arginine-glutamic acid dipeptide repeats)
- MCM9 (minichromosome maintenance 9 homologous recombination repair factor)
- ROBO1 (roundabout guidance receptor 1)
- OLA1 (Obg like ATPase 1)
- BNC2 (basonuclin zinc finger protein 2)
- UTRN (utrophin)
- PCDH18 (protocadherin 18)
- KTN1 (kinectin 1)
- CABLES1 (Cdk5 and Abl enzyme substrate 1)
- SLC38A2 (solute carrier family 38 member 2)
- TJP1 (tight junction protein 1)
- SET (SET nuclear proto-oncogene)
- CHORDC1 (cysteine and histidine rich domain containing 1)
- DOCK7 (dedicator of cytokinesis 7)
- TBC1D12 (TBC1 domain family member 12)
- TFG (trafficking from ER to golgi regulator)
- PABPC1 (poly(A) binding protein cytoplasmic 1)
- RBMS3 (RNA binding motif single stranded interacting protein 3)
- ADGRG6 (adhesion G protein-coupled receptor G6)
- RCOR3 (REST corepressor 3)
- RAB11A (RAB11A, member RAS oncogene family)
- TTC17 (tetratricopeptide repeat domain 17)
- RBFOX2 (RNA binding fox-1 homolog 2)
- LIN28B (lin-28 RNA binding posttranscriptional regulator B)
- APBB2 (amyloid beta precursor protein binding family B member 2)
- RIMS2 (regulating synaptic membrane exocytosis 2)
- ULK4 (unc-51 like kinase 4)
- EIF3K (eukaryotic translation initiation factor 3 subunit K)
- HYOU1 (hypoxia up-regulated 1)
- WWC2 (WW and C2 domain containing 2)
- GPHN (gephyrin)
- CREBBP (CREB binding lysine acetyltransferase)
- NPAS3 (neuronal PAS domain protein 3)
- C7orf57 (chromosome 7 open reading frame 57)
- TENM3 (teneurin transmembrane protein 3)
- ZNF644 (zinc finger protein 644)
- KAT6A (lysine acetyltransferase 6A)
- MSL1 (MSL complex subunit 1)
- ASAP1 (ArfGAP with SH3 domain, ankyrin repeat and PH domain 1)
- PPP4R3B (protein phosphatase 4 regulatory subunit 3B)
- AHNAK (AHNAK nucleoprotein)
- MRE11 (MRE11 double strand break repair nuclease)
- YWHAE (tyrosine 3-monooxygenase/tryptophan 5-monooxygenase activation protein epsilon)

Decreased expression (100):
- GAPDH (glyceraldehyde-3-phosphate dehydrogenase)
- VIM (vimentin)
- TOP2A (DNA topoisomerase II alpha)
- HSP90B1 (heat shock protein 90 beta family member 1)
- HSPA5 (heat shock protein family A (Hsp70) member 5)
- GPC3 (glypican 3)
- RPS16 (ribosomal protein S16)
- COL11A1 (collagen type XI alpha 1 chain)
- RPS8 (ribosomal protein S8)
- EIF1 (eukaryotic translation initiation factor 1)
- PTMA (prothymosin alpha)
- TPT1 (tumor protein, translationally-controlled 1)
- RPL37A (ribosomal protein L37a)
- RPL26 (ribosomal protein L26)
- RPLP1 (ribosomal protein lateral stalk subunit P1)
- RPS12 (ribosomal protein S12)
- GNAS (GNAS complex locus)
- MDK (midkine)
- RPL35A (ribosomal protein L35a)
- NUCKS1 (nuclear casein kinase and cyclin dependent kinase substrate 1)
- RPL12 (ribosomal protein L12)
- TMSB10 (thymosin beta 10)
- CENPF (centromere protein F)
- RPL31 (ribosomal protein L31)
- RPS3 (ribosomal protein S3)
- BMPR2 (bone morphogenetic protein receptor type 2)
- PDE4D (phosphodiesterase 4D)
- RPL11 (ribosomal protein L11)
- ENAH (ENAH actin regulator)
- PHIP (PHIP subunit of CUL4-Ring ligase complex)
- STRN3 (striatin 3)
- UPP1 (uridine phosphorylase 1)
- KPNB1 (karyopherin subunit beta 1)
- AKAP9 (A-kinase anchoring protein 9)
- RPL23 (ribosomal protein L23)
- NIPBL (NIPBL cohesin loading factor)
- RPS13 (ribosomal protein S13)
- YWHAB (tyrosine 3-monooxygenase/tryptophan 5-monooxygenase activation protein beta)
- ZFAND3 (zinc finger AN1-type containing 3)
- TPR (translocated promoter region, nuclear basket protein)
- CALR (calreticulin)
- RPLP0 (ribosomal protein lateral stalk subunit P0)
- RPS6 (ribosomal protein S6)
- RACK1 (receptor for activated C kinase 1)
- ATXN2 (ataxin 2)
- SRP54 (signal recognition particle 54)
- CHD1 (chromodomain helicase DNA binding protein 1)
- TAS2R14 (taste 2 receptor member 14)
- MT2A (metallothionein 2A)
- FUS (FUS DNA/RNA binding protein)
- RAD21 (RAD21 cohesin complex component)
- BDP1 (BDP1 general transcription factor IIIB subunit)
- FST (follistatin)
- ARL6IP1 (ARL6 interacting reticulophagy regulator 1)
- RPS29 (ribosomal protein S29)
- SCD (stearoyl-CoA desaturase)
- ANKRD12 (ankyrin repeat domain 12)
- NFAT5 (nuclear factor of activated T cells 5)
- LDHA (lactate dehydrogenase A)
- EIF4G3 (eukaryotic translation initiation factor 4 gamma 3)
- MTHFD1L (methylenetetrahydrofolate dehydrogenase (NADP+ dependent) 1 like)
- FBL (fibrillarin rRNA 2'-O-methyltransferase)
- N4BP2L2 (NEDD4 binding protein 2 like 2)
- CEP350 (centrosomal protein 350)
- PRTG (protogenin)
- G2E3 (G2/M-phase specific E3 ubiquitin protein ligase)
- TBL1XR1 (TBL1X/Y related 1)
- RPS6KC1 (ribosomal protein S6 kinase C1)
- TRPS1 (transcriptional repressor GATA binding 1)
- KCTD16 (potassium channel tetramerization domain containing 16)
- THOC2 (THO complex subunit 2)
- PLD3 (phospholipase D family member 3)
- TMEM165 (transmembrane protein 165)
- RFPL4B (ret finger protein like 4B)
- FN1 (fibronectin 1)
- ZNF292 (zinc finger protein 292)
- ZBTB20 (zinc finger and BTB domain containing 20)
- SERF2 (small EDRK-rich factor 2)
- RPS27A (ribosomal protein S27a)
- WSB1 (WD repeat and SOCS box containing 1)
- RPS19 (ribosomal protein S19)
- FBXO11 (F-box protein 11)
- TMTC2 (transmembrane O-mannosyltransferase targeting cadherins 2)
- IMMP2L (inner mitochondrial membrane peptidase subunit 2)
- GULP1 (GULP PTB domain containing engulfment adaptor 1)
- HSP90AA1 (heat shock protein 90 alpha family class A member 1)
- SNX6 (sorting nexin 6)
- EIF2S3 (eukaryotic translation initiation factor 2 subunit gamma)
- ZC3H11A (zinc finger CCCH-type containing 11A)
- CBFA2T2 (CBFA2/RUNX1 partner transcriptional co-repressor 2)
- RPL36 (ribosomal protein L36)
- RBM39 (RNA binding motif protein 39)
- RPL5 (ribosomal protein L5)
- PCDH17 (protocadherin 17)
- NR2F1 (nuclear receptor subfamily 2 group F member 1)
- BACH2 (BACH transcriptional regulator 2)
- NCOA1 (nuclear receptor coactivator 1)
- STMN1 (stathmin 1)
- ZFP36L1 (ZFP36 like 1 zinc finger CCCH-type)
- TPX2 (TPX2 microtubule nucleation factor)

Gene list: Celecoxib_NCI-H661
Celecoxib perturbation in NCI-H661 cell line (Tahoe Therapeutics)
